Organism: Homo sapiens
Source: Enrichr library LINCS L1000 Chem Pert
Set type: genes differentially expressed after treatment with a drug or compound
Resource: https://clue.io/

Up-regulated or higher (161):
AASS, ABRAXAS2, ADAMTS7, ADRA1A, AKAP8L, ALDH3A2, AMPD1, ANGPTL2, ANKRD36BP2, ANXA4, APEH, APMAP, APOO, ARG2, ARHGAP28, ARHGEF3, ASB9, ATG13, ATP2B2, BAP1, BAZ2A, BBX, C11orf71, C6orf62, CA14,
CACNA1D, CALD1, CANX, CASP10, CCDC59, CCDC6, CCL25, CCND2, CCNT2, CD44, CDK4, CELP, CEP104, CKB, CNTNAP2, COQ8B, CPB2, CPLX2, CRHR1, CRHR2, CTBP1, CYP39A1, CYP46A1, DCN, DCTD,
DDX28, DNAAF2, DNAJC16, DSN1, DSTNP2, DTNA, DYNC1LI1, DYRK1B, DYSF, ECH1, ECPAS, EDA, EDEM3, EEF1E1, EGF, ELF5, ERAP1, EYA1, EZH1, FAM13B, FAM234B, FGF6, FOXF1, FRY, FUT3,
GADD45A, GARRE1, GP5, GPC1, GPR107, GUCY1B1, GULP1, GZMA, H2BC11, HAVCR1, HCFC2, HFE, HLA-C, HLF, HNF4A, HNF4G, HNRNPA3, HOPX, HSPB1, HTATSF1, IFT22, IL16, IPO13, ISOC1, KLC2,
KRT34, LOC100499177, LOC644450, LOX, LSM14A, LY75, MAP1A, MAP2K2, MAP2K5, MAP3K3, MAP3K7, MARS1, MATR3, MBNL1, MEIS3P1, MIS18A, MLNR, MPIG6B, MSX1, MTMR7, NARS2, NBR1, NCR3, NPM1, NPM3,
NPR2, NPTN, NRXN3, NUP93, OSGIN1, OTOF, PHGDH, PLPBP, PLSCR3, PLXDC1, PLXNA1, PLXND1, POLE2, POU5F1P4, PPM1H, PPP1CC, PRCP, PTPRF, PWP1, RAD50, RBMS1, REG1CP, RER1, RPL23AP32, RTCB,
SLC35A1, SNAP25, SORBS3, SPR, SSBP2, TAF1A, TBXA2R, TMEM106C, TRAM2, UTP14A, VWA7

Down-regulated or lower (171):
AAK1, ABCE1, ABHD6, ACTL7A, ADAM5, ADGRE3, ADH5, AGER, AGK, AGO1, AJAP1, AKAP10, AKTIP, ALDH3B1, ALDH9A1, ALDOA, ALX3, ANKRD12, APOA1, APOC4, ARFGAP1, ARFIP1, ARHGAP11A, ARHGAP35, ARHGDIA,
ARID5B, ARMH3, ARPP19, ASGR2, ASMT, ATP6V1D, ATP7A, ATRN, BBLN, BID, BLNK, BLOC1S1, BMAL1, BNC2, BRCA2, C11orf58, C14orf93, CACNB1, CACTIN, CALM3, CALR, CANT1, CAPN6, CARMIL1, CASKIN2,
CASP10, CASP7, CCL5, CD4, CD81, CD84, CDC123, CDC14A, CDC16, CDK8, CENPC, CEP97, CHD3, CLEC1B, CLIC1, CLINT1, CLN3, CLTCL1, CNOT4, COPB2, COPS8, COX8A, CPNE6, CPOX, CRB1,
CRISP3, CRYBB1, CST1, CTAG2, CYLD, CYP2C9, DCK, DCPH1, DIMT1, DIO3, DLG4, DNM2, DOCK6, DSP, DTX2, DUSP7, EGFR, ELF4, ELK1, ELK4, EML3, ENTPD2, EP300, EPOR, ETF1,
EVA1B, FAM222B, FASTKD2, FGFR1, FGFR3, FHL1, FIS1, FLAD1, FLJ11292, FN1, FOSL1, FOXK2, FRZB, GABPB1-IT1, GDPD5, GLDC, GNB1, GNL3L, GNPAT, GPAA1, GPX7, GUK1, H2BC8, HAND2, HBQ1,
HDGFL3, HDLBP, HESX1, HFE, HLA-DRB6, HSD17B12, IFRD2, JMJD6, KIT, KRIT1, LCOR, MAPKBP1, MISP, MVB12B, NAV2, NGRN, NRSN2, PAICS, PCM1, PGGHG, PIN1, PLPP1, PLS1, PLSCR1, PMAIP1,
PPIA, PTK2, PTPRK, RAB31, RAI14, RPL39L, RXYLT1, SGF29, SKIC2, SLC25A14, SPAG7, STAT5B, STX4, STXBP2, SYNRG, TCTN3, THAP11, TSPAN4, UBE3B, UTP25, XBP1

Gene list: CPC002 HCC515 24H-digoxigenin-10.0
